Goserelin-Acetate
Homo sapiens, Enrichr library LINCS L1000 Chem Pert Consensus Sigs

Set type: genes differentially expressed after treatment with a drug or compound
Resource: https://maayanlab.cloud/sigcom-lincs/#/Download

Up-regulated or higher (245):
ZYX MYLK PIGK SCRG1 TPM4 SERPINB4 PLSCR1 ITGB1BP1 BBOX1 DNAJB6 OLFM1 LMO2 WDR6 CST3 GATM CTSV DSG3 KRT6A UPK1B HSPB1 FABP4 CDC20 TENT5C CPVL CLU
SESN1 BHLHE41 MSLN PLPP1 UBE3B ELANE OLFM4 FLT3 MMD MS4A6A MSX1 PLK1 DEFB1 PLP1 RPP38 RBP1 APLP1 NTRK2 HACD2 PSMD4 QDPR PIPOX ADD3 FCGBP TRIB2
SERPINE2 PSCA JPT1 EMX2 TNC RARRES1 DYNLT3 FGF1 ENPP2 CTSB PLPBP GPR37 ADH5 GSTK1 ABAT ZIC1 PLEKHJ1 ANXA1 SERPINB5 RNASE2 LTF PRDX2 TNFAIP3 SLC35A5 ARPC1B
HAT1 SEMA3B ZNF189 PI3 GPX1 CACNA2D3 PXMP2 DPEP1 RPL36 RNF167 FABP5 PEBP1 S100A9 APOC2 DKK1 IGFBP5 ASPA SCD HLTF CD38 NRN1 ATG3 KYNU ASH2L RFX5
ADAM28 TCN1 MS4A4A GOLT1B BCAP29 SAT1 SPRR1B ATRAID ZBTB38 AZU1 HBB APOO GLG1 DNAJC6 PMP2 SGCE ALB CD74 COG5 GFAP AGT A2M SNAP25 LCN2 PEG3
KRT13 VSNL1 SPARCL1 HSBP1 SRRM1 S100A8 MRPL58 ERG28 P2RX5 TRIP6 IGFBP2 CX3CR1 DLD TARBP1 MS4A3 STOM MAN1C1 STIMATE SORBS1 LY6D TMT1A SLC1A3 METRN SLC5A6 CCNB2
ZDHHC14 TTYH1 GPM6B CLEC11A ARPC1A LAMTOR2 C7 TMEM100 NUP37 TXNDC9 MGAT4A PTHLH SLC15A2 TLR4 PIK3IP1 TF ATP5PD PLAC8 TARP IMPDH2 CALB1 NUP85 CYBA CHEK2 NHERF1
AGPS EPHA1 EPHB4 CXCL14 TRIM14 SERPINA3 REEP1 LPAR1 GGPS1 LHFPL6 DDHD2 CASP3 KLK6 RCAN1 ALDOB CHL1 RBM34 CGREF1 EIF4EBP2 PTX3 PRKAR2B DCPS POP5 MMP10 HP
USP46 DGKZ SLA S100A7 CD320 SELENOP TMPRSS4 SNCAIP CFI SLC4A4 GABRA2 NACC2 CFB SFRP1 GPRC5B IFRD2 ERGIC3 RHOBTB1 ARHGEF3 PRTN3 PTN NDUFB11 RGS4 RHCG SEL1L3
CSRP2 NLGN4X AOC1 HSPA8 MLC1 PODXL ASRGL1 PSMD6 ID4 CAMK2N1 GLUL PNMA1 BAX LAPTM4B NR2F1 LAPTM5 IDI1 RNASET2 SPRR3 MGP

Down-regulated or lower (244):
ABCG1, ACVR1B, ADARB1, ADCY7, ADGRG6, AEBP1, AGR2, ALG13, ALOX5, APBB2, AQP9, ARHGAP29, ARNT2, ATP1A1, ATP2B1, BCHE, BICC1, CA6, CADM1, CANT1, CCL5, CCL8, CCN3, CD40, CD44,
CD55, CD69, CDSN, CEACAM6, CNIH1, COCH, COL11A1, COL14A1, COL5A2, COL9A2, COMP, CREB5, CRIP2, CST6, CTBS, CTH, CTNND1, CXCL10, CXCL2, CXCL9, CYCS, CYP1B1, CYP4B1, DAPK1, DBN1,
DCLK1, DCN, DCT, DEGS1, DEPP1, DHRS1, DIAPH1, DOCK4, DSC1, DSG1, DSP, DTX4, DUSP5, EAPP, EDNRA, EFEMP1, EGFL6, EIF2AK1, EIF5, ELOVL4, ENDOU, EPB41L3, EPB41L4B, EPN2, ERBB4,
EXPH5, EZR, F2RL1, F5, FAM8A1, FCN1, FHL1, FHOD3, FLG, FRY, GAB2, GLO1, GLS, GLS2, GNE, GNMT, GRAMD4, GSTT1, GULP1, HAL, HGF, HK2, HLA-DQA1, HMGN4, HPGD,
HPSE, HSPA6, HTATIP2, IDS, IFI44L, IL10RA, IL32, INPP4B, ISG15, ITGA3, ITGBL1, ITPR3, JCHAIN, KCNS3, KIAA0753, KLK11, KLK5, KRT1, KRT18, KRT19, KRT2, KRT7, KRT8, LAMP3, LDOC1,
LGR4, LHFPL2, LRBA, LRP12, MAMLD1, MANSC1, MARCO, MBOAT7, MELK, MLLT11, MLPH, MN1, MT1M, MX1, MYO1B, NAMPT, NAV2, NCF2, NCKAP1, NFATC3, NFATC4, NID2, NKX2-1, NR3C1, NVL,
OLFML1, PACSIN2, PATJ, PAWR, PDE10A, PDE4DIP, PDE8A, PDLIM5, PERP, PGAM1, PGRMC2, PHLDA2, PIKFYVE, PLA2G2A, PLAGL1, PLEKHM1, PLS1, PLS3, PLXNA1, PLXNC1, PNKP, PON3, POSTN, PPP1R3C, PPP2R3A,
PRAME, PRSS3, PSIP1, PTH2R, QPCT, RAB20, RAD21, RBM41, RHBDF1, RLN2, RNF128, RNF139, RTN3, RUFY2, SCAF4, SCGB1A1, SCGB1D2, SCGB2A2, SDC4, SDS, SEC24D, SFTPA2, SFTPB, SGMS1, SHB,
SIK1, SLC22A1, SLC25A46, SLC34A2, SLC39A14, SLC7A5, SLCO4A1, SORL1, SOX11, SPINT2, SPP1, SPTSSA, SQOR, SRD5A1, SSBP2, STK10, STK26, STRN3, STX3, SYBU, TFF3, TFPI2, THBD, TMPRSS3, TNIP1,
TNNC2, TOX3, TPD52L1, TRIB3, TRMT11, TSEN34, TSPAN13, TSPAN8, TTC39A, TTN, TUFT1, UBE2E3, UBR4, UCHL1, UGDH, VAMP7, VCAN, VNN1, ZBTB20
